# LJP005 MDAMB231 24H-pelitinib-3.33

Organism: Homo sapiens
Source: Enrichr library LINCS L1000 Chem Pert
Set type: genes differentially expressed after treatment with a drug or compound
Resource: https://clue.io/

Up-regulated or higher (25):
AARS1 ASNS CBS CHAC1 CTSA CYP51A1 DDIT4 EPHX1 FADS1 FDFT1 HMOX1 HNMT KIF14 LDLR LMO4 MINDY1 NEU1 NTS PCK2 PHYH RDH11 SLC39A14 SLC7A1 SPAG4 TUBB2A

Down-regulated or lower (28):
- PRKCH (protein kinase C eta)
- MAFB (MAF bZIP transcription factor B)
- CCN2 (cellular communication network factor 2)
- ARHGAP29 (Rho GTPase activating protein 29)
- ARHGDIB (Rho GDP dissociation inhibitor beta)
- BMP2 (bone morphogenetic protein 2)
- NAV3 (neuron navigator 3)
- ADRB2 (adrenoceptor beta 2)
- PXDN (peroxidasin)
- TCF4 (transcription factor 4)
- CEACAM6 (CEA cell adhesion molecule 6)
- DPYSL2 (dihydropyrimidinase like 2)
- CELF2 (CUGBP Elav-like family member 2)
- AKAP12 (A-kinase anchoring protein 12)
- CST7 (cystatin F)
- EMP1 (epithelial membrane protein 1)
- SCN3A (sodium voltage-gated channel alpha subunit 3)
- DUSP1 (dual specificity phosphatase 1)
- SPOCK1 (SPARC (osteonectin), cwcv and kazal like domains proteoglycan 1)
- FKBP5 (FKBP prolyl isomerase 5)
- SACS (sacsin molecular chaperone)
- HLA-DQA1 (major histocompatibility complex, class II, DQ alpha 1)
- TSPAN13 (tetraspanin 13)
- IGF1R (insulin like growth factor 1 receptor)
- IFI16 (interferon gamma inducible protein 16)
- C2CD5 (C2 calcium dependent domain containing 5)
- MYO5C (myosin VC)
- SERPINB2 (serpin family B member 2)
